Cell-essential genes and growth restrictive genes in A-549 (part 1 of 2)
Homo sapiens, BioGRID ORCS

KO of genes with a negative score results in depletion, while a positive score indicated enrichment

Cells: A-549 (Non-Small Cell Lung Adenocarcinoma Cell Line)
Setup: Timecourse, 9 Days
Phenotype: response to chemicals
Library: GECKO v2 (CRISPRn, knockout, Cas9)
Format: Pool, positive and negative selection
Genes scored: 7930
Analysis: MAGeCK-MLE
Hit criterion: Score.2 (FDR) < 0.05
Study: Gobbi G (2019), PMID 31406246

Hits (7917):
H2AC19, DDX1, POLR3H, USP17L5, FAU, HEMK2, BRF1, TP53RK, TMA16, CENPM, GINS2, PTPMT1, ELP1, SOD1, WDR74, SCO2, MIR548I3, MED14, CDS2, CDC26, CSTF1, PTGES3L-AARSD1, MFN2, QARS1, MRPL41,
CSTF3, PPP4C, CDC16, SNRNP35, GTF3C4, GINS1, HNRNPU, DDX56, RPS28, SF3A2, TRAPPC11, RCC1, EIF6, NUP153, TEDC2, NOP9, SRBD1, LYRM4, DUS2, TPX2, MED8, DHX36, NUBP2, SBNO1, ARIH1,
CRCP, CIAO2B, PLK4, VARS1, TRIM49B, FNTA, PSTK, PRR5-ARHGAP8, CTDP1, URGCP-MRPS24, ADGRG1, RBM17, RSPO4, MTG2, EXOSC2, VCY, SMC5, ZNF580, SNRNP48, KRTAP2-2, EXOSC10, COPS2, TPT1, ATP2A2, MCM5,
MRPS18C, CTCF, SLC7A6OS, MRPL3, NELFB, UBE2M, CDIPT, TRAPPC4, RPL4, PPIL4, TRMT6, FURIN, DHX9, GRPEL1, DNAJA3, UBL5, POLR3K, HSD11B1L, MIR4516, GINS3, SRP14, HAUS1, SEMA6B, SYT15, NAA25,
ANAPC4, TSR3, MED27, PDCD2, MRPS12, FARSB, H1-3, TTI2, COPS4, TAF11, SRP54, SINHCAF, VCP, PRPF38B, POLR2C, SPC25, FKBPL, BLTP2, DBR1, DDX39B, CDY1B, SPCS3, AIRIM, SPOUT1, PKMYT1,
CAPZB, SRP72, GLE1, NDUFS8, CTSH, PPAN, UXT, ANKRD20A3P, IMP4, CDCA8, ATP5PO, CCT4, ADAT3, GFM1, NOP10, MEN1, ANAPC11, EIF1, NPM1, EWSR1, RNMT, GTPBP4, PIGW, PCK2, HSPE1-MOB4,
RPN2, MIR4662B, PSMA3, ATP2A3, THOC7, RPL12, UBE2I, SHQ1, RFT1, KNL1, EIF2B3, RPUSD4, RAD51D, TRIAP1, ALG2, SNAPC2, CDK9, DDX47, DTYMK, DNAJB12, POLR3C, ITGA3, SMC6, RBMY1J, ATP5PB,
WDR3, RBX1, WDR18, TLN1, SS18L2, TRERF1, XPO5, MGRN1, EIF3E, TDP2, TSPY8, CLEC10A, RPL19, EIF3M, TTC27, MRPL48, NIT2, CENPL, TMCO6, CEP97, CDC45, TSPAN16, GFER, REX1BD, MAMDC4,
MIR4509-2, ZNF689, RPS23, CLN6, METTL1, POLR1G, NAE1, GABPA, DIS3, NFS1, POLE2, KRT17, MRPS10, DHX33, GFI1B, RTRAF, PMPCA, SF3B5, PNKP, MIR6804, PUM3, ARHGAP11A, SRD5A1, EXOC1, NDUFAB1,
CSK, NCAPG2, SCG2, POLRMT, NCAPD3, PSMD6, MYH9, SVOPL, SMARCA5, DCAF1, ATP5F1A, KRTAP9-2, RET, WDR43, KRT18, MECR, LINGO4, ARFRP1, NELFA, EIF2D, YY1, NCAPG, HUS1, GTF2A2, SMC3,
BCAS2, GPN2, CUL1, CRIP3, VEZT, RPSA, NARS2, ELP6, AFG2B, ERBB4, YARS2, PRPF38A, PIP5K1C, MIR6890, DOLK, LAMTOR3, WDR46, RRP9, ANKLE2, GTF2E2, SRSF10, WDR55, RAD9A, PSMG2, NANOS1,
RPL14, NOL12, DDX5, LIMS4, NCAPH2, ITGAL, ATAD3A, NSL1, PPP4R2, TIRAP, PRIM2, PCF11, TPI1, ZNF225, WBP4, BANF1, LHX1, PCDHGA8, XRCC2, SH3TC1, ATP5ME, STT3A, ACP4, PPP1R8, CMTR1,
RRP36, UTP15, SET, MIR517C, DCLRE1B, YARS1, LONP1, EIF2B2, ELP2, RPS16, CWC25, CPSF2, MBD3L4, TOMM40, POLG2, RABEP2, RPS13, ALG13, ALG14, PSMA5, RACK1, SUPV3L1, LSM11, CHST13, MYO18A,
TXNL4A, CTAGE4, CPOX, MYO10, YEATS2, POLR1E, DHFR, CCT8, TBC1D10B, GOLGA6L22, FOXA1, TAMM41, OR9I1, SKA2, MRPS7, EIF3J, POLR1C, LZTS2, EVX1, MEF2D, CCSER2, RPL38, ACOT12, OR5A1, PSMG4,
ALG1, PRSS57, ENDOV, EIF2S3, SMC4, CPEB1, BRICD5, TSR1, MIR1206, PDCD4, MIR7108, TOP2A, LAX1, EXOSC6, UBA1, ADAM12, PSMD8, SSRP1, POLD1, SOD2, CHST3, SNRPC, SREK1, KIAA1217, RNF113A,
SARS2, ALDOA, WDR82, MIR3661, DDX6, NOL9, LETM1, LIN52, GTF3C6, CENPU, DDX59, FTMT, MIR4690, PTPN23, PRR35, VWCE, EXOSC7, ACTL9, SF3B3, TEAD1, FOXA2, ATP13A1, VPS11, SPOP, MRPL34,
CXorf51B, MRPL37, INO80C, CTU2, PAICS, PAK1IP1, CSF3, MRPL47, KMT2A, MIR6510, XRCC6, CHMP2A, PELO, PHF23, ITPKB, EHBP1L1, PPP2R1A, TBP, SIVA1, NR2C2AP, DCTN6, EIF3H, COG3, CSRNP3, H2AX,
ALG9, TRMT10C, RANGAP1, PQBP1, HSCB, ELP3, WDR4, PRAMEF15, CLDN22, TNPO2, MRPL53, COG1, MIR1199, NUF2, DCPS, RAD23B, PSMD3, PARS2, ELF3, MIOS, ROCK2, GART, TIMP1, CDC123, MRPS35,
PIGS, HSPA9, DOCK5, CFAP298, UBR4, MCM4, RNF168, BCL2L2, PTX4, PRPH, MAPRE1, NDUFC2-KCTD14, VHL, ARCN1, RABGGTA, PSME3, FAM50B, THRAP3, TIMM29, RABL2A, FOXB2, EPHA4, UBE2D3, TTC23, MIR4426,
CHMP7, PLEKHG4, ATP1A3, RIMBP3C, MIR128-2, PKN2, KCNJ9, ANKRD13D, KDELR2, CASP8AP2, PSMC1, PNO1, HSPA13, TUBB, BUD31, FERMT2, EML4, LRSAM1, VPS13D, GPN3, MLST8, SUDS3, EIF3I, TMEM54, TRAPPC8,
WARS2, HAUS7, EXOSC4, CILP, MIR1228, IL22, ATP5PD, IRS1, MARS2, NOL4L, GTF2H2, ELMO2, SDCBP2, HECTD1, THAP12, RPL7L1, FBXL19, SAE1, FUS, PGAM1, GAPDH, TGIF2-RAB5IF, POLR3E, RBBP6, HUWE1,
KRT25, CDC6, CHEK1, MIR6813, PRSS16, ARL2, TUBE1, FOS, SNUPN, MRPL50, CCNK, SPATA31A7, MAP3K10, KDM3B, NAGS, CTU1, GABPB1, MIR4646, PRPF6, EIF2B1, MRPL57, MRPL4, MCM3, SPHK2, MICOS10,
TOP3A, MIR4262, UBE2B, PPY, MRPL39, TOMM70, LINC01465, PDAP1, TRIM37, H2BC21, PSD4, PPP1R27, INTS8, FBXO36, IPO4, ICE2, PAK4, HCN1, MIR6783, PRAMEF6, KRTAP19-7, MYBBP1A, WDR5, TRPM4, NDUFB10,
GPX4, ALG5, DDX18, AKAP3, NOTCH1, TM2D1, NASP, JAG2, RARS2, PACSIN2, ARMC7, PDE4DIP, SEC13, MIR378A, TKT, SEM1, MIR1184-3, CENATAC, ABCB7, TUT1, INTS7, MSTO1, NOC2L, UPF1, MIR6727,
SCGB1C2, COX15, MCM2, GP5, PLEKHJ1, MIR521-1, ANAPC5, YKT6, DYNLL1, VMA22, RTCB, CRK, SLC45A2, FOXRED1, AGXT, SEC14L5, DCAF13, KIF18B, CPSF3, ZSWIM8, ELOC, TOR2A, ARMS2, UBE2J2, FXYD7,
SPAG4, HNRNPL, EOLA1, YME1L1, NLRP8, AUNIP, MIR6782, RNF31, UTP14A, ERGIC3, UNC119, RBM14, BCL7A, ACSL3, MIS18BP1, TSPAN11, WNT7A, EPOP, TCAP, MPDU1, RTEL1, HYPK, CFC1B, GAD2, MIR199A1,
PPRC1, GRIK5, NIFK, ZEB2, ANXA8L1, TIMM23, RBM39, MIEF2, CYP26B1, SMURF1, WAC, COL5A1, ETF1, DIDO1, LIPE, NOL8, MIR4485, 100500840, HMGA2, MIR130B, LYPD4, EIF1AD, CR1L, CNTNAP3, HAUS2,
TUFM, MIR6893, MIR3156-2, MRPL12, RDX, GATAD2A, TMEM150A, NDNF, CCDC91, RBMS1, GGA3, CSNK2B, EMC9, OR4E2, CHCHD6, FGFRL1, PPA2, DMAP1, LSM7, UQCRC2, KIF20B, FRG2B, GATD1, OR11H4, POLR2J,
DLGAP2, ARMC3, UBA3, IDH3A, MRPL18, PSMC5, FLJ25363, HSBP1, NELFCD, MIR671, HNRNPK, XYLB, CINP, TMX2, ARPC3, LSM14A, ARL6IP1, DARS2, GPER1, HMBS, ARHGEF28, OR7D4, EDF1, CTSV, ZBTB17,
COA5, ENGASE, ATP6V1H, KIAA2012, GTF3C5, ZBTB35, CKS1B, MIR4734, FOXC2, RANBP9, TRNT1, MAU2, IPO9, GTF2H3, MMD, PDCL3, AFMID, GNLY, TXNRD1, SNAPC3, TADA3, BRAT1, NDUFB11, CMTM3, ADAM11,
KIF2B, RBM22, HDAC3, MAPK7, MSI1, ARRB1, RNF144B, DICER1, TMED4, PRELID3B, CYFIP1, LRG1, ZCCHC10, ZYX, FUT6, TARS1, DEK, POLD3, SYNM, AIFM1, UROD, MIR4521, FAM217B, RPN1, MATK,
BRI3, TADA1, NCLN, GEMIN7, FUOM, MIR527, SRFBP1, CIDEB, MEPCE, MYT1, MRPL55, DLX1, ZNF250, SCN1B, MCRIP2, B3GNT9, DDX49, EED, FUT7, OR13G1, KPNB1, PCDHA5, DDB1, MAPKAP1, POP4,
NEU4, VCF1, FASTKD5, TRPV2, PPM1G, ARSD, MOCS3, FBXL17, ABHD15, MIR204, GRAMD2B, NMRAL1, SRP19, HNRNPA1, TEFM, RELL2, TSPYL1, AP3M1, SLC12A4, CYTH1, TAF1D, RGR, KIAA0825, PCDHB13, DDX3X,
PRKAB1, ZNG1C, NLRP1, BRPF1, POLR1H, TMEM143, EPS15L1, EEFSEC, MTFR1, PRKCSH, PSMB1, THUMPD2, VRK1, VASH1, SH2D6, PRMT1, H2AC17, PTPA, PGLYRP4, TAPT1, MIR5193, MIR6744, TMOD4, OPN1SW, SLC31A1,
FNTB, COQ3, PLXDC1, LCE1F, NDUFA1, EARS2, IFNL1, TYMS, MYL2, TRA2B, DPH6, SPANXD, KRTAP4-4, PAK2, TEX44, HNF1B, NOTCH3, USO1, RABL6, KRTAP29-1, POLR2H, CES4A, ARHGAP33, TARS2, SCARF1,
TBC1D16, RASD1, IFT43, H3C14, TSFM, NOP2, APCDD1, MRPS34, PRPF8, FRG1, CCDC47, DNAJC3, KRTAP2-4, TMEM178A, ERH, EIF5A, GLIPR1, ING3, C1QL2, ASAP3, RMP24, CIAO1, SNRNP200, FNDC10, OSCAR,
GREM2, SPCS1, PPFIBP1, LRRC38, UQCR10, FAM76B, CCL21, TMEM244, TAF1B, ANAPC2, MIR6127, UBE2W, CMPK1, VAX2, VIRMA, MIR1203, C6orf15, DNAJC27, COQ6, KRT16, PTCD3, ZNF541, NMUR1, OR1N2, LARS2,
DUXA, BAZ2B, NAPB, RGS9BP, LENEP, CRYGA, AGAP5, LHX3, SEC61B, MIR4749, AXL, CEBPG, TAF2, RHEB, CRACR2B, CCL19, MIR3185, RIIAD1, CSNK1D, ANO9, HNRNPH1, ZBED2, HCFC1, TPGS1, PCBP2,
ITM2A, TTYH1, TUBGCP3, NFIC, MIR3943, POLR2E, TNPO1, MAT2A, CSAD, NXPH3, PTH2, MIR4267, COX5A, SUN5, PRSS23, RAB23, COX7C, RBSN, CENPI, ELOB, SLC34A3, CWC15, TIPIN, MIR5001, CITED4,
LASP1, FBXO41, NUP88, MAD2L2, DUSP19, EP400, BPIFC, NNAT, SRMS, ZNF212, MIR7111, CBLL2, KRT82, PTTG1, MAPKAPK2, GFRA4, MT3, CDK20, TRPV6, CCDC92, XDH, APBA2, GSX2, GUK1, ITGAV,
OR2L2, TNS3, MAP3K19, NIN, CENPW, TRAPPC3, XRCC5, NBR1, KRTCAP2, PSMD4, IL1RN, FBXL5, SGCB, EDRF1, SMC2, TIMP4, NAA15, GPT2, XPA, UBR7, THAP8, RNF6, MIR629, GAREM2, LRPPRC,
ZNF579, NOLC1, ATG2A, MIR3665, SP1, EIF2S1, DAD1, H3C15, OR4C13, HSD17B10, ACTB, ZNF860, DNAJC11, EIF2B5, TIMM50, VARS2, CST5, NUP205, KRT24, HTRA2, SPDL1, CAPN8, PPP1R37, GPR78, MTHFD2,
CCDC59, ELAC2, HPS3, SUMF1, NLRP6, PRLR, TYROBP, KRT35, HDGFL2, CHTF8, NUCLEOLIN, PSMD11, MRPL49, MRPS30, TMEM101, ESYT3, RIOK2, RPL29, DHPS, PRIM1, SH3KBP1, STT3B, MDC1, CNGA4, GRB7,
NFATC2IP, MAPRE3, CALHM5, PEX39, SLC6A18, MFAP4, ELK3, CCDC97, SUCLG1, MIR6089, OR2A4, TAF5, KDM6B, FGFR1OP2, FXN, KDM5D, SNU13, MIR5706, TMEM11, TRMT5, DSN1, RRP15, GPS1, MRPL9, LTK,
RALGPS1, OR4F29, F10, SMCP, CHRFAM7A, BRD4, IL1R2, MRPL17, NME3, OR11H12, CLASRP, MATCAP2, CLCF1, CKMT1B, EN1, RPL27A, RAB17, FUT2, C16orf46, CPEB2, FITM1, SNAPC5, MIR6888, CCL17, OR6B1,
N4BP3, PHF12, CCP110, HLA-DOB, DNTTIP1, MIR149, MIR3153, ART1, SP100, CNRIP1, ORC5, MARS1, SART3, SLC25A38, CNOT3, CT45A2, ERF, KRTAP9-4, PSMC4, MIB1, MIR297, TAF7, SH3RF2, HCLS1, NPAT,
GHRHR, GSK3A, SSTR2, TNFRSF25, MIR4311, MIR4706, TICRR, ZNF175, LRRC37B, SIN3B, MAK16, CARS2, TAF10, RPH3AL, ASH2L, INTS9, ATR, MIR3141, FNDC9, ARSJ, PRY2, LCP1, ZNF264, PRLH, BAP1,
MIR6815, PDCD11, DAP3, HEXA, TRAF2, CCR1, HERC1, NFYA, HASPIN, TRUB2, CYB5R4, ARF1, UNG, AFDN, TSEN2, PRDX5, PAGE1, MRPS6, RCL1, SLC16A5, CPSF4, G6PC3, TCAIM, MIR4726, USP6NL,
RAB11FIP3, SIRT7, NCBP3, XRCC3, GTF2H2C, HSPD1, RBM28, FANCA, MIR516A2, CLEC18C, STMP1, STAT5A, POTEF, MIR6791, NCBP1, KRTAP20-2, FIP1L1, ZNF8, ULK2, RPL27, OR4K2, STAT6, TOE1, RUSC1, OR10H4,
RAE1, MIR4446, SSX2B, DLG5, MIR520A, WDR87, ZNF292, CHAF1B, THOC6, MLL4, ZBTB3, TMEM190, KCTD11, IGFLR1, MIR6511B1, NDUFB4, PSMB3, RHOXF2B, GRIK3, PAF1, DIMT1, CDK12, SAP18, DYNC1LI1, NHLH2,
ABHD17C, POP5, SKP1, CAT, MESD, KIF6, WNK4, NHLRC4, WDR76, SH3RF3, MYADML2, POU2AF1, PSMD7, KATNB1, FOXE3, RNF111, POLR2L, SLC3A2, RSL1D1, CFAP58, MIR6891, NEDD8, KANSL1, ZNF512, TMEM38A,
CHRDL2, LPIN1, FAM204A, RAPH1, CLPTM1, TNFRSF10D, SLC1A4, MIR6848, GDPGP1, MIR4322, OPLAH, AK3, SMAD3, TSPY2, SERBP1, UBE3D, EXOSC1, TAS2R50, HCFC1R1, LRRTM1, ATP10A, MCTP1, CCNA2, DLX4, PRC1,
MFNG, H3C4, MAP7D1, SLC6A1, MRPL40, GP1BB, SOCS3, PHLPP2, DNM1L, GAS7, FTCD, ZNF234, ERCC3, TCP11X2, NOP14, LINC01565, TFAM, PRKACA, KRTAP9-9, SACK1E, MTRNR2L5, AKAP8, RGPD2, DDX28, ANOS1,
AMER3, TRIM64, UQCRC1, SNAP23, H2AC14, KCTD15, EIF1AX, BRD3, LYPD3, CD200R1L, DNMT3B, DHRS11, CTNNBL1, CHRNA4, ZNF34, F2R, CELA1, SLC39A7, RPP21, MRPS2, B3GALT4, DEFB132, PIK3R6, H2AB1, WDR1,
SEH1L, TMEM130, RPP38, WDR44, SRP68, MAP2K2, PET117, LILRA4, GPR35, MIR6887, DUSP4, UBOX5, LCTL, GTPBP10, VN1R1, STRN, PACS2, DDX46, SAMD15, NPIPA5, KLK6, BRCA1, MIR329-2, RPP40, CIAO3,
PLCL1, PPFIBP2, CCT2, SGCG, TMEM39B, IARS2, POP1, MRPS18A, MIR921, SARDH, PLPP5, CCK, LRRC3, MRPS14, PILRB, ELOVL7, MED19, LARP1, MTOR, KLHDC8A, CCAR1, PSG1, FBXW2, CHID1, GPD1,
PSMB2, CELF5, CDK11A, PDCD2L, PDCD1, MIR6846, NAA10, WEE2, NEDD4, ANGPTL6, CSTF2T, LIMD2, ECD, MPV17L, OS9, MIR6767, MRPS18B, AKAP13, SYT13, SMU1, ACTG1, MIR6880, TASOR2, TRMT1, CEACAM21,
PXDN, TCN2, SLC25A6_X, TLCD5, TRAF3, TTC28, TAF15, DNLZ, TICAM1, HNRNPUL2, TUBA3D, ZC3HAV1L, CTDSP2, ZCRB1, HARS1, PRR19, ZNHIT6, LRRC24, WTAP, ZNF324, SLC22A25, SLF2, MIR2054, WRAP53, VSX2,
TPPP3, PTPN5, UBE2N, SSB, WDR93, ADRA1D, DPF3, ETFB, PLA2G4D, PFN2, ATP6V0B, GNAL, IGBP1, ADAR, DEFB103A, PI16, FAM91A1, SPEM2, DHX16, WFIKKN2, GNA12, ARFIP1, IMMP2L, ZNF414, MIR4728,
PPP1R11, POLR2F, GRIN3B, PPP1R10, MIR6748, CLRN3, IPO11, OR2AG2, PKLR, ASB12, RGS19, MIR4290, KRTAP19-6, ACTR6, MGA, DNAJC7, LUC7L3, CSRNP1, MED18, PRR7, ATP5MF-PTCD1, ACD, CST1, LCN10, PHLDB2,
CHRAC1, CFAP99, ZNF112, RTN4RL1, USP37, AK7, FAM133B, EIF4G1, PIM3, NT5C1B-RDH14, TLCD3B, PPP6C, CLDN19, CACYBP, URB1, CCNL1, DENR, SIAE, UTS2R, MIR3652, MIR4480, LIN37, TUT4, GPR143, DPP7,
ARHGAP11B, SUMO2, HSF4, GALNT9, FOLR1, PPARG, RAB10, PPAT, ANO1, HSPA14, GRAP, MTRNR2L2, NR1H3, PREB, NDST3, CACNB3, GTF2B, PPFIA3, NUDT21, ZPR1, NUP62, VCL, BOP1, CDH7, AGT,
ORAI3, PINLYP, CXCR5, SACM1L, SLC6A8, MIR939, NGDN, CAPN6, BOLL, VENTX, RIPOR3, TGM1, NDUFV2, SLC39A2, ZCWPW1, USP43, MTA1, STX2, TARP, ZNF100, USB1, COL6A3, ZNF800, KIF20A, PRSS21,
KIAA0513, MRPL13, RFC3, ZC3H8, TNPO3, METRN, PSMA4, RIF1, XPO1, BPIFB4, GRAMD4, DNAJC2, QRICH2, MAP3K7CL, SNRNP70, PMF1-BGLAP, MRPL46, SULT6B1, NRBP1, NCCRP1, CRYL1, JDP2, ST7, ALLC, ESR1,
RXRA, DUS1L, RAD50, SLURP1, OR52J3, BMS1, GSTK1, CRYM, POLQ, SLAMF9, CPNE9, DDX21, HSP90B1, TMEM88, NCBP2, CALML4, SMIM22, TAF5L, ZMYM6, ARGLU1, TPM3, NAA30, MVD, JMJD8, SVBP,
PHF21A, IL6R, ATXN3L, WWP2, TMEM126B, MIR6868, SPEN, MYL7, AFG3L2, KIF21A, AK6, XRCC4, SAPCD2, MARK3, MTIF2, SUPT5H, AARS2, XRN2, TBCB, EDEM2, ATF5, PPP1R12C, JPH1, RDM1, PIK3R4,
KCNS2, BTBD16, KLHL20, PTK2, ADD2, KBTBD12, EIF2A, CNTNAP3B, COL1A1, MIR4712, PYROXD2, ANXA8, PCDHGB5, OIP5, LAMTOR2, MRPS23, CPN2, ADAMTS17, DNTTIP2, ZNF493, ANK1, MIR3689E, TDP1, NUTM2A, SRP9,
YJEFN3, CFAP184, CUL2, GAS2L2, MTNR1B, STAM2, USP31, KANSL3, DOLPP1, IL34, IL23A, TRIO, POFUT3, ZNF410, ZNF550, EXOC8, KIF11, C3, C9orf50, TMEM223, EIF4A1, BHLHE41, CCL1, FARSA, SNRNP40,
KLHL36, MED17, PABIR1, MYC, NAPA, MIR6165, TMEM192, CCDC7, NKX6-3, ISL1, DNAAF3, CCDC188, TGFBR2, FUT1, VSTM2L, ALDH1L1, OTUD4, RACGAP1, SIK2, NREP, OR5B17, RNF126, FGF7, ZNF518A, ZMYND10,
SLC25A3, TMEM202, SLC30A7, TMEM40, ATCAY, RGPD5, ADGRG5, MIR634, AP3B2, PDHA1, LFNG, CERS2, OR9Q1, KRTAP4-8, RPLP1, MYOF, DPP9, SAAL1, TANGO6, MED9, MTREX, HYAL3, DAP, MIR802, MRGPRX3,
HAMP, SPINK14, CYP2W1, VPS4A, BTF3, IL36RN, INO80, ASCL4, PAX1, MIR4515, ANTKMT, TCTN2, CHCT1, CPVL, HINT2, MAML1, PLCH2, GABARAP, CALD1, GATA4, OR6N2, MIR3907, OR4B1, FAM186A, SKOR1,
PABPC1, GLP2R, SIAH1, CEBPZ, SOX9, COPS8, DUS3L, VPS33A, HEXIM2, EXD1, G6PD, MIR609, NGLY1, MUC1, BDP1, RAB6A, ADAMTS4, MIR6879, TFCP2L1, KLHL18, TMEM50A, RPL13A, RBFA, FAM237A, MAP6,
NDUFAF5, MIR548H2, TXK, DENND1A, SNTG2, NUP155, CCER2, PIANP, KIF13A, DUSP26, CLPSL2, LINC03042, PAX9, CSNK1A1, MIR3159, CIP2A, RTN4IP1, NEMF, NSMCE4A, KDM2A, HSPE1, ONECUT1, SBK2, PRSS3, CRACDL,
FDPS, SNRPD2, ZNF442, EFNA5, SLC11A2, H4C14, SIX2, IRF2BP1, ZNF776, ELF5, MDFI, CLDN9, COX7B, OR6C75, CFAP91, TXNDC9, NEDD1, SMARCAL1, TRIM65, GPR146, CASKIN2, SEPHS2, CRLF3, TAX1BP3, ZBTB9,
JMJD1C, TPSD1, DCXR, GPR173, MTMR7, CNTN6, SGSM2, MRPS16, PSMD12, GPR37L1, IFNA5, HSD11B2, ZNF626, UBE2E3, RNGTT, SERPINH1, PISD, TAF6, USP7, EXD3, OR4F16, PIP5K1A, SLC22A5, ZNF335, ATRIP,
CABP2, MNAT1, MRPL38, CNNM1, LCP2, TSSK4, CDR1, G6PC1, CIITA, PAX3, TMEM127, MIR4251, COQ2, PRAC1, ZNF586, ANKRD34B, STAMBPL1, SLCO4A1, RRM2B, NUSAP1, TCL1B, AFAP1L1, EXOSC9, NSUN3, TBL3,
TAF1C, AIP, RABIF, IL9R_X, PILRA, REN, RFPL4A, ERCC2, MIR548H4, PRR22, MUC6, GAB4, DUT, FILIP1L, MIR3649, DPF2, ZFP69, NDUFB9, HMX2, TRIM63, BHLHA15, BAZ2A, SPMIP7, RASAL3, DCTN5,
HMGB4, PFDN5, RNF212, MIR3156-1, NPVF, TGFBR1, SLC25A44, TBX19, PPID, DAGLA, ZZZ3, DHX15, OXA1L, PRKAB2, TRIM61, FARS2, RRP12, DPM2, OARD1, PUF60, GTF3C3, BIRC6, PNISR, SETD1B, HTR7,
RECQL4, MIR4283-2, TFDP1, CC2D1A, SRPRB, PYGO1, UBXN6, ZNF483, FAM162A, GATB, CCDC134, PPM1J, MIR520C, CACNG4, C6orf136, MIR548AH, THOC5, ETNPPL, ZNF280C, APCDD1L, MAP1S, SMC1A, ARL11, PRSS53, TMA7,
ZNF514, TSN, DNAJC8, CALU, KIFC1, SCAMP5, FBXO34, MED24, NSMCE1, EVPL, CRYGD, KLHL6, STAP2, HEATR6, CATIP, POU2F2, PLCD4, TUT7, AMER2, EDDM3B, BCL2L11, FMNL3, SPTLC1, CAST, LYPD8,
DYNLT1, NDC1, FAM187B, KDM8, CELSR1, DCAF7, PGGT1B, C12orf43, DLL4, VTI1B, ZBTB11, DPF1, CACTIN, ANKRD53, CALCA, UGT8, MIR151A, BRD9, CHRNA2, RBM8A, OGFOD3, TMEM120A, TBC1D3, HNRNPF, UBE2S,
CEP350, CEP295, SASS6, SLC44A3, MIR4319, ANKRD13B, MIR1305, COLEC12, EFTUD2, OR4M2, TUBG1, CD300LF, CDHR5, RPF1, FADS6, TOMM20, FBXL18, SLC46A1, KLHDC8B, MIR1265, SPATA31D4, CACNG5, ASB16, OR5M11, GFAP,
SF3B6, GNL3L, KLK11, MPC1L, COTL1, MDK, MIR127, MIP, LDHB, SLC12A6, SNX20, EXOG, ARPC1B, KRTAP9-6, ATRN, UMODL1, NAT8, OR9A4, ATL2, MRM2, CLNS1A, REG1B, APOB, CERS3, CLDN3,
STK32A, ITGB4, MIR4751, MIR3678, OR10J1, MYBL1, XTBD1, CNOT9, SRRM5, CHRM5, CUTA, MIR518F, FOXI3, MIR1914, RHBDD3, CENPK, OTX2, NCF4, MIR548A1, MTUS1, GTPBP8, MAP3K14, NUFIP2, SKIC2, TPST1,
TMEM235, SETMAR, VSIG10, ADNP, ALG10, PRUNE1, TNRC6C, USP25, EEIG1, NPTX1, LRRC10B, SPAG11B, RHOT2, KRT1, MIR5089, UBE3B, STXBP1, XKR6, MIR3180-4, MAL, CHRNG, MDN1, SUZ12, RAC3, ARSF,
IL17B, GNG13, ANKZF1, SPP1, HEATR1, PTPN11, MIR6800, DMPK, PEX5, RTF2, CCL23, BRD1, THAP1, PRICKLE1, ZNF77, CLEC16A, ARHGEF25, MICAL1, NOL11, SEC24A, SCCPDH, FBXO24, SPAG8, PALB2, THEM4,
POLR1B, RBMY1F, NXPH4, WAPL, ZC3HC1, SLC7A1, LARS1, MRPS31, OR6B3, KRTAP10-8, RFC2, C17orf100, PTPN3, MIR454, HYOU1, MORN1, TMSB10, PHACTR3, BIRC2, GUCA2A, ACTR5, MRPL33, MRPS5, RLN3, MYH7B,
OR10P1, ZNF469, ATP4A, FAM3A, UBR2, DTD2, RPL24, SCIN, CKMT1A, PIH1D1, NOB1, CDC50B, MRPL51, COQ5, SNCAIP, HOXB2, HCAR1, PCSK4, BCL2L2-PABPN1, XYLT2, SPRY4, DNAJC16, NRDC, CR1, OR52W1,
FDX2, ZNF428, ADCY7, POU3F2, AQP11, BAD, ADGRG7, NUCB2, NDUFAF8, QRSL1, GOLGA6L10, CSTB, PNPLA5, TEDC1, NDUFAF3, LGALS7B, GJC1, MIR6821, LRCH4, OR5B21, SPINT3, MIR4518, RGS12, ZFPM1, RPL36AL,
TMEM121, SRRT, CHSY1, LMOD2, PAPPA2, PIK3R2, KCNK15, RXFP2, TUBB8, ARFGEF3, SMARCA1, ST3GAL2, CCDC9, MIMS1, TSLIG3B, MYO7A, NDUFB5, RBBP8NL, WDR83, NID2, MRPL58, HCFC2, SLC67A2, HS1BP3, HSPA2,
PPWD1, CIAPIN1, MIB2, LARP4B, AHCTF1, MIR637, OR6X1, MCMBP, C17orf107, EBNA1BP2, GIMAP4, LMNB1, KPNA6, CACNB2, OR11A1, THOC3, WNK1, PIF1, BLM, RNF181, OR1S2, CIMIP2B, RBMX, MIR613, KLF16,
POSTN, KLHL29, CASTOR3P, SLC25A26, B3GNT5, TSLIG1, MUC5B, C10orf88, HES3, ASIC1, CCNC, ERBB3, SF1, SPATC1L, AKAP5, MIR6502, KRT74, SPATS2L, OR4D1, NDUFS7, PPP2R3C, ZNF343, PPP1R1A, RNF4, ME3,
SMPDL3A, AP2A2, KRTAP3-1, COX11, GABRE, PFDN6, MAEL, CES5A, LMAN1L, FREM3, CHRM3, MRPL45, CCDC62, GSC, MVB12B, UBE2Q2, GGT6, EZH1, ANLN, ARPP19, S100A13, CCDC88B, APLNR, SUSD3, POLD2,
SHC3, PGD, SPC24, LRRC43, COPE, CDC23, MIR6838, ZSCAN32, DYRK1B, MIR146B, CBARP, SPTBN4, TPM2, SMARCA2, LENG8, ZNF613, GPR39, HSD17B7, CCDC39, ZNF548, CPSF4L, LMAN2, TXN, MIR7706, MIR3197,
METRNL, PFN1, TRIP13, NHERF1, STK10, C14orf132, RPS19BP1, PHC2, KLHL3, RPS25, TUBA1B, CALN1, PSMA1, TNFRSF10B, FNDC4, KCTD18, MTRF1L, ITGAX, SAMHD1, MIR6892, GLI2, EFCAB3, FAM170B, DOK3, LIPF,
MIR761, LARP4, EIF4A3, MIR6778, OVOL3, GSDMC, NUP43, CNNM4, FAM157A, CCND3, BNIP2, TECTB, MIR3118-4, FOXL2, HDAC6, MRPL24, FXYD1, APP, WDR33, RPL18A, COG8, ADRM1, MKRN2, DYRK1A, PCARE,
EIF4ENIF1, SLC12A5, OR51Q1, ZGRF1, C5, SMYD5, MAP3K3, POFUT2, EHD2, GP1BA, SNF8, AASDHPPT, XPOT, PLCG2, OR10R2, DDX51, TAF3, SLC16A11, PDHA2, ALOX15B, AKR1E2, PAK5, CDPF1, TPR, PNMA1,
PUSL1, ARHGAP19, MARCHF11, PCDHGA7, DKC1, PTCD1, PRDX4, TTC16, DNAJC14, MYL12B, SEC61A1, PKNOX1, CFAP53, DUSP2, ZBTB14, HACL1, ZNF805, FPGS, RAPGEFL1, SPRN, AMT, NAIP, KLHL23, DUOXA1, PES1,
POU4F3, LRRN4, MIR6832, ZBED4, RUVBL1, PEA15, MIR3180-3, HIPK2, MIR4441, TEX19, TMEM237, OR10G3, KCNH4, MIR451A, MARCHF5, SMCO4, MYO7B, FSAF1, HCRTR1, RASGEF1C, LSM6, LY6H, PF4, OR4M1, CBLB,
LIPM, MIR197, GSTZ1, COP1, PTDSS2, SLC33A2, TSPAN8, CHMP6, DKKL1, YJU2, HSPB2, ZHX1, TALDO1, NABP1, MIR6742, C19orf47, SLC22A10, GABRG2, CEP78, ADAT2, SNX8, DOT1L, PAX5, MIR6503, NDUFS3,
RABGGTB, ZNF578, CTAG2, MRPL10, AMBN, SURF6, HPR, CDT1, ZNF286B, TADA2B, SLC1A5, CASP8, MIR296, NR1H2, SOST, METTL17, SLC68A1, ZNF155, ARHGAP42, KAT6A, CHMP4B, PLEKHD1, CCS, MIR4279, CCDC13,
EXTL1, AGTR1, KRT13, PAXBP1, MIR125B2, ARMH1, NOX1, TSGA13, GPN1, LZTR1, VPS35L, RPL26, ADM5, INHBA, EFHD1, SERINC4, TOMM20L, YLPM1, LMTK3, DDX55, AXDND1, SPATA31G1, MICU2, TDRD12, IGFBP1,
SV2A, FGFR4, IRAG2, MZF1, PRRC2C, NDUFA6, SDE2, PROKR2, MYH13, C6orf62, GNAO1, RCC1L, ZNF559-ZNF177, LINC02875, VPS16, TGM5, CA10, GID8, BNIP3, PPP1CB, MIR8077, OR51G1, IL5RA, HS3ST5, TBC1D28,
ZNF557, GPSM1, PER1, SLC4A11, ENO1, RGS21, SSR1, TAS2R5, VPS45, RAB7A, TBX4, LRCH1, GMPPB, PITX2, EMID1, ZNF45, MIR520B, SIGLECL1, APCS, RBM44, CRYBB3, TRIM71, GRAMD1C, CIMIP6, PAPOLG,
IL17D, DIS3L2, CASP2, MIR562, KTI12, NPLOC4, SACK1D, PREX1, AVPI1, AP1G2, ZNF777, MIR6885, EPCIP, ZNF367, KIR2DL4, CBLN1, CDC42BPB, LRFN3, MIR570, LRGUK, LBX2, DENND4A, DUSP14, CLIP3, NPW,
EPHX2, CALML5, HOMEZ, POLR2G, SMAD7, SACK1C, ACTR1A, EIF3D, SLC35B3, MLH1, YAE1, LY6G5B, EGLN2, MCRS1, SRGAP1, FBXL7, LRRC23, ATP6V0A2, MIR1231, POLR2B, ZNF829, RAB30, DNAH1, PTP4A3, TMEM176A,
CMKLR2, IDO1, PSMD1, DDX10, MBD6, PDXP, KANSL2, HDAC7, CAMK2G, PGAP2, SLC25A18, COX8C, BAGE2, PAN2, BRIX1, CBX1, SPEF1, KRT84, THG1L, YIPF2, DHX38, PATE3, ACBD6, EEF2, ZNF35,
RPS15, ZFYVE28, ZNF567, ALDH2, PCYOX1L, SLC28A1, MIR6849, MRRF, ITGA5, STAT1, MIR549A, ZMYM2, ASXL3, SLC16A14, MYPN, SCPEP1, ZDHHC11, KIRREL3, INMT, LGI2, CFAP57, TAC4, KRTAP10-12, MIR552, KRT73,
RNF103-CHMP3, TSPAN33, PCED1A, ACTMAP, OR5K3, STXBP5L, AGRP, CIB1, PTGIS, TEAD3, LRP1, OR4C11, PIGL, MIR3620, PLEKHA8, ADAM21, SMO, ABCF2, CAPN3, SYT12, TAF12, LYZL6, MIR1973, AGAP1, RHO,
PEBP4, MIR500A, ETV1, IL27RA, FAAH2, WNT9A, CTSL, LRATD1, PLCB2, SUMO3, H2AC8, CHORDC1, OPRM1, SLC7A2, FCF1, VTI1A, SAP25, HSF2, LUC7L, FCN1, WDR45, KAZALD1, DSTN, ZFR, KIF16B,
CHERP, BUD13, CEP290, DYNC1LI2, MIR4432, TGM7, OR2S2, MIR1470, RPE, CYP27C1, MIR99B, HDAC2, SNX24, ANXA4, SNAPC4, ACSBG2, EIF2S2, MIR193A, MIR3677, SLC35E1, MMP2, GPR101, COA1, MZT1, CROT,
SYS1, STRAP, SERPINA11, MIR3174, GPSM2, RAB4A, NIPSNAP1, CST2, MIR6785, FAM169A, MIR4437, AHCY, TMEM177, SLC2A12, GUCY2C, APOA1, NCOR1, MROH7, DPAGT1, ADISSP, CHRNA7, CHI3L2, FAM117B, SRSF7, CD82,
NAV2, CRYBA2, CFAP73, TRMT10A, MIR2682, MBTPS1, KCMF1, PDLIM7, GMDS, TBR1, PTX3, ZFHX2, CNTNAP1, PNRC2, MIR3621, VPS72, EXOC3, PER2, SIGLEC1, SELENON, LTBP2, KLHL31, COPA, PCID2, MIR30C1,
SFXN4, USP53, PELI3, ADTRP, MUC17, ZNF575, ANXA13, ZBTB24, ANKRD23, CPSF1, LLGL1, HACL2, AVIL, GIMAP7, PDE6C, PMPCB, PUS10, PWWP3A, MIR548AI, PITPNM3, DNAJC24, MIR4635, DGCR2, MIR6752, PRICKLE3,
RARRES2, FARP2, PRCC, VEZF1, INSR, MIR518C, GBGT1, DMTF1, MIR3183, DDX27, KIAA1586, FIZ1, ZDHHC22, TYW1B, NBPF1, UBXN2A, EID2B, XKR8, USP22, TMEM106A, MT1B, KIAA1191, SSBP2, FLACC1, TSACC,
NIP7, DVL2, PPM1D, MIR6799, DPY19L3, NRDE2, MYBPH, DDX54, GTF3A, ADCY3, ADAM23, SPATA3, LCE1D, INTS13, PPP2R3B_X, ZNF213, ILF3, FANCF, GNB1L, CHD7, MIR3122, TIAM2, WDR24, SLC4A1AP, LIAS,
TAF1, RPL31, PCDH12, LRTM2, CCT6A, SLC35F5, FAM221B, FLT4, HCK, CDK2AP2, PGPEP1, MIR4638, ADORA3, BEND4, AEBP1, PPP1R13L, C1QTNF1, TOR1AIP1, DEFA6, SEC61G, DSG3, DDR1, TRIM9, MIS18A, ZNF568,
CNDP1, OR5T3, CPT2, TLX2, G0S2, CYB561, SLX9, SP6, MIR3682, HGS, BLOC1S4, MAPK1IP1L, OR2A1, ZNF157, PFDN2, PTPRB, RARRES1, BOLA3, RRP8, MIR6770-1, DEFB129, ANXA7, CD69, ATP5F1C, IBTK,
MIR521-2, RASA4, MGAT1, IGLON5, CD72, MIR4435-2, KCNH3, TPH1, TRPM3, GARIN3, SPIRE2, LGALS9, MCHR1, ALAS2, SMAD5, FAF2, MRPL32, PTCH1, TMEM242, ENTREP2, PPP3CB, EIPR1, LSM5, CREG1, SIGLEC12,
SRCAP-AS1, PITPNB, EIF2B4, YIF1B, TCP11L1, PNLIPRP2, MIR6795, ACSM4, NEURL1, FNDC8, VKORC1L1, STK33, UBE2T, ACBD7, RGS7, ZIM3, FAM53B, THBS3, RAB1B, CD244, DDX17, ZNF560, PPIF, RAB14, HAS2,
KRTAP10-11, OR1J2, SPTLC2, DHDDS, NDUFA3, FKBP8, RNASEH2C, CCDC74B, GATA6, CRB3, TPTE, LCE3D, OST4, DRC10, GPR83, KEAP1, CCDC106, TYW1, ADAD2, ARHGAP1, RPL7A, BCS1L, CSDE1, XXYLT1, NYAP1,
TNFRSF13C, TMEM126A, LYST, HAPSTR1, VAT1, WDR7, PSMA7, COX17, ZPBP2, CD28, CRHR1, MIR25, CLEC12A, USP16, SYT3, TROAP, EXOSC8, TKTL1, HIGD2A, CLDND2, GET4, SACK1G, TSHZ1, SNX21, PRKD3,
TUBAL3, MRPL22, SF3A3, KPNA4, POLR2K, GLTP, H4C3, CXADR, DDX19A, A1BG, EFL1, MAFG, APIP, SNX32, ABHD13, KDM5C, MTCL2, ESRRB, ATIC, AFF3, RCBTB1, NECAB2, GNG7, RASSF1, EIF4EBP3,
MED30, OR7A5, SHROOM2, JOSD2, RNPC3, RSAD1, HSD17B4, LCN2, INPP1, OR52N5, RNF183, PSMG1, ZNF726, CER1, HPGD, CABLES1, DENND1B, NKX6-2, MTRFR, ZCWPW2, CSNK1G3, SHCBP1L, TNFSF15, BATF, PCYT2,
FH, TEKT2, KRT222, GNL2, DYSF, THEM6, GALNT15, MIR5191, MIR604, ADGRF3, TBC1D13, XPO4, MIR1250, BTG3, ZCCHC2, PEX11G, PRDM16, KRTAP15-1, FGF18, NR1D1, TEX15, SPATA31C1, GIMAP5, OR6S1, TMEM238,
MBLAC2, CHRM1, STAG2, RCAN1, SAMSN1, MRPS33, ZBTB7B, FBXO22, ITGA4, CYP2S1, TEKT4, TNNC2, MAVS, IL1R1, BCL2A1, ATP6AP1, OSR1, MIR940, PRR27, MED21, FUT5, OR2C3, TRIM14, DNAJC17, ILF2,
KCNN1, PMAIP1, TSEN54, MIR7975, JMJD6, MYO3B, LYAR, MMP14, BLVRA, RBMX2, CIMIP7, OTOP2, ITGB1BP1, NINL, GYPE, GCC1, QSER1, IKBKG, PRR9, PITPNC1, PPP1R21, ZBTB32, YBEY, TXNDC11, KRT26,
PCSK2, UBE2G1, MIR1302-8, GJB5, LYNX1, INTS4, SAPCD1, FEV, MIR6854, CCDC184, GPR150, CLECL1, PRIMA1, WIZ, ESF1, IFFO1, SYCE3, KRT39, MASTL, RIPK3, ITPRIP, NLRC3, CYB5D1, CCDC86, SYNE2,
PRM3, STOX1, MIR1287, MIR3914-1, WNT11, KIF19, NOL6, PRR14, SIRPB1, C19orf44, ASNSD1, COPS3, WIPF2, KDR, UBAC1, ISY1, ARID3A, MRPS25, RHOXF2, SCN5A, MTMR10, ADAMTS3, HNRNPUL1, MIR934, SIL1,
C8orf74, FOLR3, SFXN2, PDZD2, LNX1, GRM7, B3GALT2, SDHD, SDF2, RBM23, TMEM9B, CYBA, SELENOS, NUP210L, CLIP2, DHRS13, RASL10B, TP53AIP1, SGTA, PTPN6, FATE1, ABT1, ERN2, CD300LD, RARA,
CLASP2, MIR518E, RAB20, CLPB, FAM25C, TSPAN15, ASPDH, PPT1, MIR8059, PFAS, DGCR8, GNRHR, TTC36, NUDT10, FAM120C, MIR4298, RPS4X, TAS2R40, SLC1A6, FCRL2, PEBP1, ZNF433, DAND5, NOC4L, MIR4632,
BCL6B, SLC7A8, DNAAF10, RPS3A, ARHGAP22, TSKU, C19orf48P, TPRA1, SLFN11, ACTN4, MIR3689B, CRIM1, LGALS9C, ZSCAN29, MRPL42, SYMPK, PER3, FSTL5, KIF14, NOP16, CSNK1E, MIR6514, GOT2, DCLK3, MIR4436B2,
OR4D11, PCNT, PABPC3, MIR578, IFITM2, OR2V2, FAM219A, MIR6812, FUT8, POLR3A, CBX7, ARSG, MIR22, DEFB4A, SMIM48, BPI, ELP5, DSP, SLC38A7, RAB1A, JRKL, TAF8, ZNF136, PURG, PPP2R5C,
RHNO1, MIR3186, MFAP2, MIR125A, MORN4, BZW2, BLOC1S2, PIGM, UBALD2, HDHD3, MED13, MIR184, MIR3942, MT2A, RAB44, RBPJL, GPI, GMEB2, CIB4, HELZ, GKAP1, MIR5008, PRMT2IP, PTPRZ1, EIF4H,
RFPL2, GDAP2, ALG12, SSU72, CPQ, GNG11, KRTAP10-1, RBBP8, ACIN1, RER1, PIEZO1, MIR2467, CARS1, RRN3, RBM19, HLA-DMB, RBMXL2, OR3A3, PPP1R9B, FHL1, CHST11, RPS4Y2, RSRP1, MME, ZNF485,
CYFIP2, MAST1, AQP7, KRTAP4-2, MIR499A, SRSF11, OR2T10, FLJ44313, DPPA4, LIPT2, UFM1, TBC1D15, SUN1, UBE2G2, TMEM132D, RAB3A, ACTC1, INSYN2A, PODXL2, NDUFA10, ITLN1, IGFL2, SPMAP2, GPR148, MIR6876,
LRP3, RNF17, RHPN1, BOC, CHST15, ULBP3, GTF2E1, DBP, ADGRD1, LARGE2, CTPS1, GALC, ORMDL1, BRMS1, TSNAX, TSPAN2, ZNF71, ANKRD6, APOC2, KCNJ16, PPM1A, TWNK, MRPL21, ATP6V0D2, NAT10,
CA14, UNC13D, MIR3646, LHX5, CCNH, ARL16, MIR4667, SLC46A3, FAM181A, MIR8071-1, CPA4, TUBGCP5, TLX1NB, RAB8A, SPRY2, RCAN3, ACAD8, OR1A1, AGAP2, CTNS, MIR500B, LSM14B, YWHAH, FAM199X, PLCD1,
BOD1L1, FZD1, MIR941-1, P2RX1, SARS1, MARCKS, AKR1B1, CHMP4A, CCN3, NKAIN4, ERCC8, BAMBI, OR5T2, TBC1D29P, L3MBTL1, SYT8, CRLF2_X, RPP30, KLHDC7B, ZNF783, INTS12, CAD, ARPC5L, RAB24, MAK,
ZNHIT3, NAT14, RANGRF, OBI1, OR6A2, USP42, CNST, GLIPR2, ARHGAP36, MIR4497, NOP53, MIR6737, MS4A15, FAR2, CAPN14, MIR8070, GALNT3, SPIN3, ANKRD16, SNAPIN, TBCA, KHDRBS1, UBE4B, MIR4537, OSER1,
MIR185, BCL3, RENBP, KIF2C, SPINK5, LRRK2, MEIS2, PDLIM4, MKKS, NCMAP, MIR152, TRPT1, CRTC3, USP36, H4C11, HIRA, BACE1, C8G, KCNF1, RGS3, SCUBE2, NDN, SI, MIR4664, KRT10-AS1,
MIR6511A4, MIR4740, MIR610, MIR4707, MIR3648-1, MIR140, NCOA6, PDE2A, MIR642A, MIR4526, MIR135B, MIR1302-4, MIR4420, MIR3529, MIR640, MIR320C2, MIR3116-1, MIR4723, MIR1260B, MIR3182, MIR5701-1, MIR6511A1, MIR128-1, MIR3689A, MIR4717,
MIR30E, MIR6759, MIR4696, MIR1185-1, MIR890, MIR3150A, MIR6765, MIR10A, MIR17, MIR6828, MIR1343, MIR124-2, MIR4742, MIR4327, MIR7109, MIR3674, MIR3666, MIR8065, MIR550A1, MIR6836, MIR6077, MIR656, MIR4705, MIR548AD, MIR764,
MIR7976, MIR6717, MIR99A, MIR660, MIR7703, MIR4655, MIR8074, MIR513B, MIR4677, MIR5090, MIR525, CGB3, MIR4645, MIR617, MIR223, MIR5584, MIR548E, ARSB, PRRC2A, MOSPD1, MIR5088, PRAMEF10, MIR107, IGF2BP3, PRDM4,
MIR3168, HAND2, MIR1276, GPRIN3, ID1, MPHOSPH6, NSUN7, JUP, ME1, TTC29, NOS1, IFNA7, SOX5, MIR3927, FAM186B, MIR182, C9orf72, MIR574, ZNF140, MIR18B, CCDC158, MIR892A, NUDT6, LDB1, RAB22A,
TVP23C, LY75, TTC12, MIR7152, MAP3K13, LMO2, GRHL3, RAB3GAP1, PHAF1, CPLANE1, MSX2, GIT1, ESCO1, ACTR3B, CCDC177, MIR6133, OR5D18, IGHMBP2, PCDH1, CXXC4, MBD3L3, MIR28, MIR34A, SPATA12, CD248,
MMP23B, SPOCK3, TKTL2, CERS6, RORA, ZNF431, ZMYND12, RIMS4, EFNB1, MIR1257, MIR4735, C4B_2, MIR3181, PSMB6, KCND1, CNPY1, POLR1D, H2AP, MIR6130, PITX3, IRF5, USP46, RGS1, KCNH8, MIR496,
PGA3, HSD17B3, CD3E, RYK, OR13H1, PCP2, YAP1, GEM, EVPLL, FGF9, CNTF, PABPC1L, TAS1R1, MIR3169, TMEM191B, MSS51, MTIF3, GLP1R, RABEPK, CYBC1, FGFR2, TMEM240, CCDC70, PC, SPINK9,
DEFB116, TMEM208, ZNF440, SMCO3, KCNIP4, ELOVL4, HTR2A, DUOXA2, HDGFL1, SLC22A11, TRPC3, PIWIL3, ATP12A, LONP2, TARBP2, MIR4520-1, SPATA13, ROR1, DNAJC10, AQP8, MIR563, SEC23A, LIMCH1, CDH6, QSOX2,
SLCO1B7, RREB1, AGBL4, MIR1270, OR2L8, HTR2B, UGGT1, SLC30A8, FRAS1, KRTAP4-12, EDEM3, TPCN1, C2CD4A, TEDDM1, STEAP1B, ERP27, VGLL1, CT45A1, DNAH6, 100616298, ITGAD, APC, APOL4, ANKRD50, NKX2-1,
NHLRC2, TIGD4, FZD4, RTL4, ARF6, PI4KB, ABCD1, MIR3941, MYO16, PAWR, TMCO4, SLC1A1, IQCF6, ITPRIPL2, NF1, PHYHD1, IPPK, PRKACG, DAAM1, CSNK1A1L, H4C7, SLC25A17, USP17L1, SLC27A3, GPR15,
KCTD7, MIR3160-1, PAK6-AS1, ZNF280D, MIR1909, CAMP, SIPA1, PNMA8A, MIR4489, CST8, INAVA, SLC22A6, MATN2, HSD11B1, MIR181B1, PDE9A, NEUROD1, RXRB, PLCB3, ITGB1BP2, ZBTB46, DCBLD1, BEND2, DPP8, MIR545,
NDUFAF4, NXPH1, FNDC3A, TUBB2B, KRTAP5-7, TP53TG5, HRAS, ACSM6, KIAA1210, ZFYVE1, CRYGB, EIF4E1B, ARHGEF39, TEX11, SLC39A5, TMEM255B, KCND2, SLC6A17, XPNPEP3, MEIOC, MCC, LMBRD2, C11orf65, DGAT1, GGT5,
MRGBP, OR4D5, MIR641, C1orf35, OR6C6, AADAT, C19orf25, FBXO5, ALDH1L2, COX6A1, LIX1, NEK4, MIR124-1, FAABTP, SLC19A2, RBM34, RHCG, TLR2, HAVCR2, TBC1D19, KRT27, MIR589, ST14, SUPT7L, RBM27,
POMZP3, RIC8A, GALR1, BAZ1A, TAS2R1, RBM45, H1-0, NAXD, CHI3L1, MAGEA12, SPACA7, EBLN2, MIR4716, CBR4, TBX21, EXOC6B, ZMYND8, MIR4670, H4C8, FAM227B, RITA1, CDKL5, FAAH, KALRN, FAM157B,
TOMM40L, FAM114A2, CETP, CORIN, USP45, DRD1, CD58, LZTS1, ABHD17B, FSHR, BOD1, UGT2A3, SERPINA1, AAGAB, RAB3IP, KCNB2, WDR49, GPNMB, ARFGAP2, MX2, GRM2, USP2, ZBTB7C, APEX1, C2orf15,
ABHD16B, KIFAP3, ABCA1, USP27X, SIPA1L2, CBX4, CFL1, RICTOR, FYTTD1, ROBO4, NOTO, SPATA6L, SNTA1, CFAP161, CDKL3, MIR4788, DMWD, NRL, METTL25B, SDF4, S100G, BCAP31, A4GNT, ARHGAP20, PARP11,
TRHDE, OR1C1, CLP1, CLCC1, SLC51B, UBL3, ABHD2, BTN3A3, LIPK, DIABLO, NEU3, ADGRB3, MIR4423, SGIP1, GUCY2D, RAB26, LHX8, ARHGAP45, ZNF830, CNKSR3, MIR4741, CEMIP, DDB2, SPINK4, ENKUR,
STRN4, E2F8, SLC35E2B, GHSR, CA4, MIR221, COMMD7, LGALS13, NLK, ZNF16, MIR4512, KLHDC2, MRPS24, MIR1285-2, SLC25A22, DHTKD1, RBM15B, YIF1A, COPB2, TRIR, SDCBP, LRRC61, CENPF, SMOX, FOXN1,
ACSM2B, MDGA2, PRH1, ITPRID2, MIR5007, MIR665, CATSPERT, SYTL5, ATP2A1, MBOAT2, SELENOK, PLPPR2, EIF1AY, TFG, ANP32E, AMMECR1, NLGN1, TAFA2, LMTK1, CNIH1, MLLT1, CHST2, HUNK, KNDC1, TRAK1
